# Dusp11-Mediated Triphosphate Rig-I Sensitivity GSE158837 1

Organism: Mus musculus
Source: Enrichr library RNAseq Automatic GEO Signatures Mouse
Set type: genes differentially expressed between conditions of a GEO RNA-seq study

Up-regulated or higher (250):
1600014C10Rik Abat Abhd14b Acaa2 Acad11 Acad8 Acadl Acadm Acadvl Acat1 Acat3 Aco1 Acox1 Adh5 Adhfe1 Adipor2 Adk Adtrp Afmid Agpat3 Ahcy Aifm1 Ak3 Akap1 Akr1c12
Akr1c13 Aldh1l1 Aldh2 Aldh4a1 Aldh5a1 Aldh6a1 Aldh7a1 Aldh8a1 Aldh9a1 Amacr Amfr Anpep Apoc1 Apoe Apof Aqp9 Por Asl Ass1 AU022252 Azgp1 Bckdhb Bdh1 Bkgd Bmp1
Bnip3 Bphl Bpnt1 C130074G19Rik C1ra C1rl C1s1 C4b C4bp Cat Cd302 Cdh2 Cdo1 Cers2 Cfb Cfh Chdh Chp1 Cluh Cmbl Col18a1 Coq9 Cp Cpt2 Cryz
Cyb5a Cyp27a1 Cyp2d22 Cyp4v3 Dbi Dcaf11 Ddt Decr1 Decr2 Dgat2 Dhcr24 Dnajc22 Gpt Dpyd Ebp Ece1 Echs1 Eci2 Ehhadh Epb41l4b Ephx2 Esrp2 Etfa Etfdh F10
F5 Fads1 Fah Fggy Fn1 Gabarapl1 Galm Gatb Gcdh Gch1 Gcsh Ggcx Ghr Glo1 Glud1 Glyctk Gne Got2 Gphn Gpld1 Grpel1 Gsta3 Gstk1 Gstm1 Gstz1
H2-Q10 Haao Hacd2 Hadh Hadha Hibadh Hmgcs2 Hpn Hsd11b1 Hsd17b4 Hspa9 Idh1 Igfbp4 Inhca Ivd Kyat1 Lap3 Larp1b Lcat Lman1 Lonp2 Lrp1 Maob MARC2 Mccc1
Mccc2 Mdh1 Mgst1 Mmp19 Mmut Msra Mst1 Mtch2 Mttp Ndrg2 Nipsnap1 Nit1 Nit2 Nlrp6 Oat Oplah Os9 Osbpl1a P4hb Pafah2 Pank1 Pard3 Pcbd1 Pcca Pccb
Pcsk6 Pcx Pcyt2 Pdxdc1 Pecr Pex19 Pex7 Pgm2 Pgrmc1 Phyh Pigr Pipox Pm20d1 Pmpcb Pomt2 Ppm1a Prdx1 Prdx6 Proz Ptprf Ptprk Pxmp2 Pygl Qdpr Rarres2
Retsat Rida Rmdn3 Rnase4 Rxra Sardh Sdc2 Sdha Sdr42e1 Sec16b Selenbp1 Selenop Sephs2 Serpina1b Serpinc1 Serpinf1 Serping1 Shmt1 Sirt3 Slc16a2 Slc23a1 Slc25a13 Slc25a15 Slc25a23 Slc25a42
Slc31a1 Slc37a4 Slc6a13 Xdh Sord Sqor Srr Stard10 Stra6l Sucla2 Suclg2 Sult1a1 Suox Tex2 Tfpi2 Timcc Timd2 Tmem59 Tmt1a Trap1 Trf Tspan31 Upb1 Uqcrc2 Xylb

Down-regulated or lower (250):
Tspan32, Aff3, Myo1g, Oxct1, Kcnab2, Kcnh1, Icosl, Ikzf3, Pim2, Bex6, Ighd, Slc2a3, Btla, Trbv5, Dtx1, Rgs10, Rftn1, Slc44a2, Nrm, Cd79b, Hvcn1, Traf1, Cacna1e, Cd22, Btnl4,
Tmem71, Mgat4a, Mcoln3, Wnt10a, Crlf3, Map4k1, Prg3, Ankrd13a, Il16, Kctd14, Cd37, Dclk2, Mfge8, Satb1, H2-DMb2, Btk, Rubcnl, Dock2, Slc7a6, Hs3st2, Irf4, Ciita, Mlc1, Actr3, Ppp1r16b,
Dapp1, Was, Eif5a2, Spn, Drd5, Slc9a7, Slc66a3, Tbc1d10c, Arhgap45, Fcer2a, Trpv2, Adam19, Zfp831, Fcrla, Cxcr4, Trbv16, Stk17b, Card11, AI467606, Bcl11a, Dock11, Lrrk2, H2-Ob, Pla2g2d, Il2rg,
Arhgap15, Tmem229b, Fam78a, Apbb1ip, A630001G21Rik, Pou2af1, Ncf2, Orai2, Cdc25b, Nemp2, Arhgef6, Slc7a1, Lef1, Edn3, Samsn1, Tspan13, Gimap3, Ackr3, Ggta1, Cdc42se2, Vrk1, Oosp1, Gimap8, Igkv2-107, Il12a,
Wipf1, Parvg, Gimap6, Arhgap30, Gmip, Ly9, Rassf2, Rac2, Itpr3, Plekhm3, Cd79a, Col6a4, Dennd1c, H2-Oa, Fcmr, Lat2, Ighv7-1, Atp2a3, Pax5, Sash3, Pip4k2a, Tcf4, Syk, Hmgb2, Slamf6,
Pik3cg, Ebf1, Cdk14, Cyrib, Cd19, Relt, Traf3ip3, Gpr132, Ap1s3, Cdc42ep3, Rgs19, Arl2bp, Cd48, Ptprcap, Sema4d, Mical1, Naaa, Blk, Lpxn, Tmem132c, Septin6, Napsa, Snca, Itgb7, Runx3,
Pdk3, Madcam1, Lpcat1, Ipcef1, Mef2c, Ffar1, Cdr2, Ptpn7, Rflnb, Hs6st2, Dnajc6, Sla, St8sia4, Slc7a11, Adamts20, Tmem154, Bank1, Plcg2, Gng2, Lck, BC035044, Tnfrsf13c, Mbp, Ccl21a, Serpinb6b,
Irag2, Tspan3, Tlr1, Tspyl3, Il22ra2, Slamf7, Myo5a, Cyfip2, Ppp3cc, Rasal3, Trim35, Cd3d, Rgs14, Gimap4, Cers5, Pycard, Atp8b2, Elmo1, Tnfsf11, Slc1a5, Carmil2, Ltbp2, Prkcb, Arl4c, Snn,
Dsc3, Abr, Ppp1r18, Arhgdib, Sh3kbp1, Plekha2, Crhr1, Ccdc71l, Akna, Krt20, Far1, Fmnl1, Ms4a4b, Slc39a6, Klhl6, Ptpn22, Fli1, Plp2, Mgst2, Ccdc88c, Cyria, Fam111a, Pla2g2f, Cyp1b1, H2-Eb2,
Aim2, Igkv1-88, Xylt1, Cytip, Havcr2, Arhgef2, Spib, Wdfy4, Sorl1, Fcho1, Bcl2, Slc38a1, Il21r, Rnase6, Lsp1, Elf4, Vsir, Itgax, Il27ra, Nkx2-3, Tcerg1l, Atcay, Kbtbd11, Acap1, Gimap5

Study: GSE158837
